Set: LJP006 HS578T 24H-AZD-7762-0.12
Species: Homo sapiens
Database: Enrichr library LINCS L1000 Chem Pert
Set type: genes differentially expressed after treatment with a drug or compound
Resource: https://clue.io/

Up-regulated or higher (97):
CFB, BCL11A, EPB41L4B, SLC38A2, IGKC, MT1F, CXCL14, FASTKD5, CXCL8, PMAIP1, CLPX, GAS6, IMPA2, CHI3L1, CSTA, CLDN10, TOB1, MT1G, PEA15, GPRC5B, H3C10, GADD45B, NNMT, THY1, GDF15,
MT1M, PLA2G2A, DLK1, ACSM3, TMEM204, BTG2, MYBPC1, MAN1A1, PTGS1, CHPT1, SOD2, SPRR1B, RB1CC1, H2AC8, ALDH5A1, KLF5, CCN2, LSM5, NPTX2, H2BC12L, HES1, RGCC, STAP2, GAL, KIF20A,
S100A8, HSPA2, CHN1, SCGB2A1, STAR, H2AC6, H2BC4, IRS2, MYL2, FZD5, XIST, RXYLT1, RAP1GAP2, TRIM2, H2BC12, C1orf115, H2BC8, MT1X, IGFBP2, NR4A2, PPP1R13B, COX7A1, ASS1, NMU, MAFF,
H2BC5, TMT1A, SPON1, TMPRSS3, GRB7, JUNB, TPD52, SERPINF1, PCK1, CLIC5, COQ8A, ATF3, MT1E, DEPTOR, IGL, A2M, H1-2, C3, STAT3, MT1H, C6orf62, H2AC25

Down-regulated or lower (49):
- AKAP12 (A-kinase anchoring protein 12)
- AKAP13 (A-kinase anchoring protein 13)
- AKR1B10 (aldo-keto reductase family 1 member B10)
- ATP1B1 (ATPase Na+/K+ transporting subunit beta 1)
- CAPN6 (calpain 6)
- CAST (calpastatin)
- CAV2 (caveolin 2)
- CCND1 (cyclin D1)
- CD44 (CD44 molecule (IN blood group))
- CD59 (CD59 molecule (CD59 blood group))
- DDX3Y (DEAD-box helicase 3 Y-linked)
- DST (dystonin)
- EDEM1 (ER degradation enhancing alpha-mannosidase like protein 1)
- EZR (ezrin)
- FBN2 (fibrillin 2)
- FUT8 (fucosyltransferase 8)
- GBP1 (guanylate binding protein 1)
- HBB (hemoglobin subunit beta)
- HLTF (helicase like transcription factor)
- IGF2BP3 (insulin like growth factor 2 mRNA binding protein 3)
- KDM5D (lysine demethylase 5D)
- MAP1B (microtubule associated protein 1B)
- MARCKS (myristoylated alanine rich protein kinase C substrate)
- MET (MET proto-oncogene, receptor tyrosine kinase)
- MYO10 (myosin X)
- NAV3 (neuron navigator 3)
- NEAT1 (nuclear paraspeckle assembly transcript 1)
- NET1 (neuroepithelial cell transforming 1)
- OLFM4 (olfactomedin 4)
- PAN2 (poly(A) specific ribonuclease subunit PAN2)
- PBX1 (PBX homeobox 1)
- PDLIM5 (PDZ and LIM domain 5)
- PHLDA1 (pleckstrin homology like domain family A member 1)
- PKIA (cAMP-dependent protein kinase inhibitor alpha)
- POLE2 (DNA polymerase epsilon 2, accessory subunit)
- PTN (pleiotrophin)
- REEP1 (receptor accessory protein 1)
- RUFY3 (RUN and FYVE domain containing 3)
- S100A11 (S100 calcium binding protein A11)
- SLIT2 (slit guidance ligand 2)
- SRPX (sushi repeat containing protein X-linked)
- TCN1 (transcobalamin 1)
- TMEM255A (transmembrane protein 255A)
- TNC (tenascin C)
- TNIK (TRAF2 and NCK interacting kinase)
- TUBB (tubulin beta class I)
- VGLL4 (vestigial like family member 4)
- WLS (Wnt ligand secretion mediator)
- WWTR1 (WW domain containing transcription regulator 1)
